Gene set: skimmianine-6066
Species: Homo sapiens
Database: Harmonizome dataset CMAP Signatures of Differentially Expressed Genes for Small Molecules
Set type: small molecule perturbation
Association: gene-small molecule associations by differential expression of gene following small molecule perturbation
Measurement: gene expression by microarray

Increased expression (97):
ADAM22, ADRA1D, AHSP, AKAP8L, BEGAIN, BEX1, BMP1, CACNA1I, CALD1, CCL22, CD163, CD1A, CD300C, CD48, CD8B, CEBPD, CLCN6, CLEC7A, COL6A1, CPA3, CRYBG2, CYLD, DIO2, DNAJB5, DOCK10,
DPT, EML2, EN1, EPM2A, FCN2, FEZ1, FLT3LG, GIPR, GNAO1, GNG7, GP1BB, GREB1L, GULP1, HNF4A, HOPX, HPX, HR, ICA1, ICOSLG, IFI6, IGLL3P, INPP5D, ITGA2B, ITGB3, KCNK10,
KIAA0040, KLK7, LIF, MAFF, MAP4K2, MBD2, ME1, MST1, MTCP1, MTSS1, OMD, OSBPL3, PHEX, PHLDB1, PMFBP1, PML, PRB1, PRDM1, PSD3, PTHLH, PTPN1, QTGAL, RECQL5, RUNDC3A, S100A8,
SCNN1G, SLC11A1, SMC4, SNHG14, SNTA1, SOX21, SPTAN1, STUM, SULT4A1, TAC3, TBC1D19, TLR8, TMEM63A, TMX4, TRIL, TRMT1, TRO, TTC38, VIPR1, ZFP64, ZNF154, ZNF507

Decreased expression (95):
HIRA CRIP1 RUSC2 CNTN1 N4BP3 STEEP1 NCALD TOLLIP SRPX HERC5 CNGB3 CDADC1 C5AR2 CLSPN KIAA0319L NOD1 FAM131A EFNA3 POLL AUTS2 ZNF74 H2BC4 RIN2 TEP1 DYRK3
GPRIN2 DUSP2 GUSBP3 PHLPP1 RFXAP TSC22D4 PLEKHA6 RAB40C CD83 SLC17A2 PIP5K1A AP1S1 FAM30A CFD TICAM1 DRC9 JUNB STEAP1 MCOLN1 CHKB PTPRCAP PIGQ KPNA5 VEGFC C3orf18
FAM114A2 KRT24 CYP17A1 PICK1 ONECUT2 TFAP4 TAOK1 GMPR SLC20A2 TFF2 THRAP3 LOXL3 HSPA1L RNF126P1 ZNF350 PIM1 RPL23AP32 GADD45G MC1R TAB1 HOXB2 WDR76 DENND2B PCDHB8 CEMIP
NPFFR1 TGFB1I1 HYI STK16 AMT SH2D4A SSBP3 VPS50 GTF2A1 CIC WNT10B CDC42EP1 PDK4 HS3ST3A1 ZDHHC11 PIGN CHST8 SYCP2 ITGA3 IFNA14
